Set: CRCGN013_HEPG2_24H:B16
Species: Homo sapiens
Database: Harmonizome dataset Carcinogenome Chemical Perturbation Carcinogenicity Signatures
Description: p-nitrosodiphenylamine 5.02 um perturbation at 24 h in HEPG2 (Carcinogenome)
Set type: small molecule perturbation
Association: gene-small molecule perturbation associations by differential expression of gene following small molecule perturbation
Measurement: gene expression by L1000 assay

Increased expression (26):
P4HTM, LCN2, TATDN2, EPN2, CCNF, ABHD6, ABHD4, MYLK, CCNH, IKBKE, PAF1, CHN1, SQOR, PNKP, HERC6, MAP3K4, DIPK1A, GPATCH8, PIH1D1, CARMIL1, DYRK3, MAST2, CETN3, CEMIP2, ZNF706,
VPS28

Decreased expression (19):
- IARS2 (isoleucyl-tRNA synthetase 2, mitochondrial)
- LDHD (lactate dehydrogenase D)
- DHRS7 (dehydrogenase/reductase 7)
- DNM1L (dynamin 1L)
- PCNA (proliferating cell nuclear antigen)
- CASP7 (caspase 7)
- NRIP1 (nuclear receptor interacting protein 1)
- NGRN (neugrin, neurite outgrowth associated)
- HMGCS1 (3-hydroxy-3-methylglutaryl-CoA synthase 1)
- HMG20B (high mobility group 20B)
- ZNF586 (zinc finger protein 586)
- CTNND1 (catenin delta 1)
- GDPD5 (glycerophosphodiester phosphodiesterase domain containing 5)
- POLR2I (RNA polymerase II subunit I)
- FGFR4 (fibroblast growth factor receptor 4)
- ISOC1 (isochorismatase domain containing 1)
- OXA1L (OXA1L mitochondrial inner membrane insertase)
- ADA (adenosine deaminase)
- ETS1 (ETS proto-oncogene 1, transcription factor)
